Gene set: Thymopentin_SW 1088
Species: Homo sapiens
Database: Harmonizome dataset Tahoe Therapeutics Tahoe 100M Perturbation Atlas
Description: Thymopentin perturbation in SW 1088 cell line (Tahoe Therapeutics)
Set type: drug perturbation
Association: gene-drug perturbation associations by differential expression of gene following drug perturbation
Measurement: gene expression by RNA-seq

Increased expression (100):
SPARC, ZC3HAV1, RNF145, UBA6, IGFBP7, KMT2E, TNKS, SBF2, CALD1, TENT5A, KLF7, NAMPT, RPS6, CELF1, KYNU, ANKRD11, ATP13A3, PGK1, SNAP25, PSD3, MED13L, COG5, RLF, ERO1A, AHR,
KIAA1217, NFKBIZ, PRRC2C, NPM1, LUC7L3, TPM3, ZBTB20, YBX1, ARHGAP32, LAMB1, PICALM, PTBP2, OXSR1, ETS1, BHLHE40, ELL2, PDPK1, YTHDC1, RPS14, RNF24, JARID2, VEGFA, RPS12, PIK3R3, APP,
GOLPH3, CDK5RAP2, PRICKLE2, HIVEP2, CCNL1, EPS8, TXNRD1, IGF2, EPRS1, KIF13A, NF1, FAM13B, TNIP1, TAF7, YWHAQ, SSBP2, CD47, EIF4G1, SERPINE1, USP24, EIF3A, PCCA, EEF1A1, CXCL3, RPL34,
CSF1, USP3, HECTD4, TRAM2, PKM, TBC1D23, SETD5, EIF5B, NUP58, TMEM167A, HNRNPU, KDM6A, HIF1A, SRP54, SEPTIN9, SARS1, PLEKHA5, MAP1B, BCLAF1, FAR1, ZNF133, PPIG, HILPDA, PNN, REL

Decreased expression (100):
- HSPA5 (heat shock protein family A (Hsp70) member 5)
- GAPDH (glyceraldehyde-3-phosphate dehydrogenase)
- FN1 (fibronectin 1)
- HSP90B1 (heat shock protein 90 beta family member 1)
- CALU (calumenin)
- TMSB10 (thymosin beta 10)
- COL6A3 (collagen type VI alpha 3 chain)
- UBC (ubiquitin C)
- TIMP3 (TIMP metallopeptidase inhibitor 3)
- AHNAK (AHNAK nucleoprotein)
- HLA-B (major histocompatibility complex, class I, B)
- P4HA2 (prolyl 4-hydroxylase subunit alpha 2)
- LOX (lysyl oxidase)
- TGFBI (transforming growth factor beta induced)
- CDH13 (cadherin 13)
- SERPINE2 (serpin family E member 2)
- VIM (vimentin)
- COL6A2 (collagen type VI alpha 2 chain)
- ENO1 (enolase 1)
- STC1 (stanniocalcin 1)
- F3 (coagulation factor III, tissue factor)
- SPTBN1 (spectrin beta, non-erythrocytic 1)
- SPAG9 (sperm associated antigen 9)
- COL6A1 (collagen type VI alpha 1 chain)
- ITGA5 (integrin subunit alpha 5)
- ARL6IP1 (ARL6 interacting reticulophagy regulator 1)
- LDHA (lactate dehydrogenase A)
- SMYD3 (SET and MYND domain containing 3)
- ITPR1 (inositol 1,4,5-trisphosphate receptor type 1)
- NDRG1 (N-myc downstream regulated 1)
- CANX (calnexin)
- CDK13 (cyclin dependent kinase 13)
- ASPH (aspartate beta-hydroxylase)
- TPT1 (tumor protein, translationally-controlled 1)
- PDIA4 (protein disulfide isomerase family A member 4)
- COG6 (component of oligomeric golgi complex 6)
- INTS6 (integrator complex subunit 6)
- LRRFIP1 (LRR binding FLII interacting protein 1)
- ATRX (ATRX chromatin remodeler)
- UMAD1 (UBAP1-MVB12-associated (UMA) domain containing 1)
- HS2ST1 (heparan sulfate 2-O-sulfotransferase 1)
- SEMA5A (semaphorin 5A)
- ATXN1 (ataxin 1)
- SOD2 (superoxide dismutase 2)
- CXCL8 (C-X-C motif chemokine ligand 8)
- GANAB (glucosidase II alpha subunit)
- RABGEF1 (RAB guanine nucleotide exchange factor 1)
- EXT1 (exostosin glycosyltransferase 1)
- GBE1 (1,4-alpha-glucan branching enzyme 1)
- FBXL7 (F-box and leucine rich repeat protein 7)
- FNDC3A (fibronectin type III domain containing 3A)
- HIP1 (huntingtin interacting protein 1)
- BRIP1 (BRCA1 interacting DNA helicase 1)
- ITGA3 (integrin subunit alpha 3)
- TAS2R14 (taste 2 receptor member 14)
- ANKHD1 (ankyrin repeat and KH domain containing 1)
- FLNA (filamin A)
- AUTS2 (activator of transcription and developmental regulator AUTS2)
- DYNC1H1 (dynein cytoplasmic 1 heavy chain 1)
- CENPF (centromere protein F)
- PDLIM5 (PDZ and LIM domain 5)
- FNIP1 (folliculin interacting protein 1)
- RIGI (RNA sensor RIG-I)
- GFPT1 (glutamine--fructose-6-phosphate transaminase 1)
- WSB1 (WD repeat and SOCS box containing 1)
- SDC4 (syndecan 4)
- AKAP12 (A-kinase anchoring protein 12)
- CDK6 (cyclin dependent kinase 6)
- NUCB2 (nucleobindin 2)
- PALM2AKAP2 (PALM2 and AKAP2 fusion)
- ANKIB1 (ankyrin repeat and IBR domain containing 1)
- VDAC1 (voltage dependent anion channel 1)
- SPDYA (speedy/RINGO cell cycle regulator family member A)
- DNAJC3 (DnaJ heat shock protein family (Hsp40) member C3)
- MORF4L2 (mortality factor 4 like 2)
- COL5A1 (collagen type V alpha 1 chain)
- ARB2A (ARB2 cotranscriptional regulator A)
- FAM3C (FAM3 metabolism regulating signaling molecule C)
- PALLD (palladin, cytoskeletal associated protein)
- HMGA2 (high mobility group AT-hook 2)
- ARID4B (AT-rich interaction domain 4B)
- PTTG1IP (PTTG1 interacting protein)
- ARIH1 (ariadne RBR E3 ubiquitin protein ligase 1)
- PDIA5 (protein disulfide isomerase family A member 5)
- ITGA2 (integrin subunit alpha 2)
- UBN2 (ubinuclein 2)
- TRIO (trio Rho guanine nucleotide exchange factor)
- PRSS23 (serine protease 23)
- MRPS6 (mitochondrial ribosomal protein S6)
- OSMR (oncostatin M receptor)
- ARF4 (ARF GTPase 4)
- N4BP2L2 (NEDD4 binding protein 2 like 2)
- ITGB1 (integrin subunit beta 1)
- PAPSS2 (3'-phosphoadenosine 5'-phosphosulfate synthase 2)
- ERC2 (ELKS/RAB6-interacting/CAST family member 2)
- RPS27A (ribosomal protein S27a)
- RAI14 (retinoic acid induced 14)
- SEC31A (SEC31 homolog A, COPII component)
- VPS13B (vacuolar protein sorting 13 homolog B)
- PPP6R3 (protein phosphatase 6 regulatory subunit 3)
